# CPC006 LOVO 6H-ag14361-25.0

Organism: Homo sapiens
Source: Enrichr library LINCS L1000 Chem Pert
Set type: genes differentially expressed after treatment with a drug or compound
Resource: https://clue.io/

Up-regulated or higher (96):
- ACSBG1 (acyl-CoA synthetase bubblegum family member 1)
- ADCK2 (aarF domain containing kinase 2)
- ADH5 (alcohol dehydrogenase 5 (class III), chi polypeptide)
- AFF1 (ALF transcription elongation factor 1)
- ALDH3A1 (aldehyde dehydrogenase 3 family member A1)
- ALDH3A2 (aldehyde dehydrogenase 3 family member A2)
- AMDHD2 (amidohydrolase domain containing 2)
- ANKRD2 (ankyrin repeat domain 2)
- APAF1 (apoptotic peptidase activating factor 1)
- ARHGAP19 (Rho GTPase activating protein 19)
- ARHGAP22 (Rho GTPase activating protein 22)
- ARHGAP33 (Rho GTPase activating protein 33)
- ASAP3 (ArfGAP with SH3 domain, ankyrin repeat and PH domain 3)
- ASB4 (ankyrin repeat and SOCS box containing 4)
- ASMT (acetylserotonin O-methyltransferase)
- ATP2B1 (ATPase plasma membrane Ca2+ transporting 1)
- ATP2C1 (ATPase secretory pathway Ca2+ transporting 1)
- ATP5PF (ATP synthase peripheral stalk subunit F6)
- ATP6V0E1 (ATPase H+ transporting V0 subunit e1)
- BHLHE40 (basic helix-loop-helix family member e40)
- BTBD7 (BTB domain containing 7)
- CASKIN2 (CASK interacting protein 2)
- CASP1 (caspase 1)
- CEP97 (centrosomal protein 97)
- CLDN7 (claudin 7)
- CLIP1 (CAP-Gly domain containing linker protein 1)
- CLTA (clathrin light chain A)
- COCH (cochlin)
- CYFIP1 (cytoplasmic FMR1 interacting protein 1)
- CYP1A2 (cytochrome P450 family 1 subfamily A member 2)
- DDB2 (damage specific DNA binding protein 2)
- DDX28 (DEAD-box helicase 28)
- DDX31 (DEAD-box helicase 31)
- DICER1 (dicer 1, ribonuclease III)
- DLEC1 (DLEC1 cilia and flagella associated protein)
- DPT (dermatopontin)
- DRD1 (dopamine receptor D1)
- EDEM3 (ER degradation enhancing alpha-mannosidase like protein 3)
- EIF1AX (eukaryotic translation initiation factor 1A X-linked)
- ELK3 (ETS transcription factor ELK3)
- EN2 (engrailed homeobox 2)
- ERBIN (erbb2 interacting protein)
- FDFT1 (farnesyl-diphosphate farnesyltransferase 1)
- GNL3L (G protein nucleolar 3 like)
- HNRNPA3 (heterogeneous nuclear ribonucleoprotein A3)
- IDH3A (isocitrate dehydrogenase (NAD(+)) 3 catalytic subunit alpha)
- IER3IP1 (immediate early response 3 interacting protein 1)
- IFT81 (intraflagellar transport 81)
- IL22RA1 (interleukin 22 receptor subunit alpha 1)
- INHBE (inhibin subunit beta E)
- ITGB3 (integrin subunit beta 3)
- ITGB4 (integrin subunit beta 4)
- ITGBL1 (integrin subunit beta like 1)
- KCND3 (potassium voltage-gated channel subfamily D member 3)
- KLHL23 (kelch like family member 23)
- KNL1 (kinetochore scaffold 1)
- KRT10 (keratin 10)
- LAMA4 (laminin subunit alpha 4)
- LAMB4 (laminin subunit beta 4)
- LMX1B (LIM homeobox transcription factor 1 beta)
- LOC100170939
- METTL4 (methyltransferase 4, N6-adenosine)
- MRPL24 (mitochondrial ribosomal protein L24)
- MTCL1 (microtubule crosslinking factor 1)
- NEU2 (neuraminidase 2)
- NOS3 (nitric oxide synthase 3)
- NPAS1 (neuronal PAS domain protein 1)
- NPAS2 (neuronal PAS domain protein 2)
- NR2E3 (nuclear receptor subfamily 2 group E member 3)
- NR2F6 (nuclear receptor subfamily 2 group F member 6)
- NRP1 (neuropilin 1)
- NRXN2 (neurexin 2)
- OPRM1 (opioid receptor mu 1)
- P2RY14 (purinergic receptor P2Y14)
- PGRMC1 (progesterone receptor membrane component 1)
- PMPCA (peptidase, mitochondrial processing subunit alpha)
- PNLIPRP2 (pancreatic lipase related protein 2 (gene/pseudogene))
- PNMA2 (PNMA family member 2)
- PPP6R1 (protein phosphatase 6 regulatory subunit 1)
- PRDM5 (PR/SET domain 5)
- PRY (PTPN13 like Y-linked)
- PVR (PVR cell adhesion molecule)
- RARB (retinoic acid receptor beta)
- RPAP1 (RNA polymerase II associated protein 1)
- RREB1 (ras responsive element binding protein 1)
- RTN3 (reticulon 3)
- SH3BP5 (SH3 domain binding protein 5)
- SLC26A1 (solute carrier family 26 member 1)
- ST3GAL6 (ST3 beta-galactoside alpha-2,3-sialyltransferase 6)
- TCERG1 (transcription elongation regulator 1)
- TDRD3 (tudor domain containing 3)
- TF (transferrin)
- TM4SF1 (transmembrane 4 L six family member 1)
- TMT1A (thiol methyltransferase 1A)
- TOR1A (torsin family 1 member A)
- UBQLN2 (ubiquilin 2)

Down-regulated or lower (116):
ABCC6, ABR, ACAP1, ACAT2, ACHE, ACOT7, ACTB, AGK, AICDA, AKR7A3, ALDH4A1, ANGEL2, ANGPT1, APLNR, APOBR, APOC1, ARHGEF40, ARPP19, ATF7IP, ATP2C1, BAD, BAIAP2, BCL7A, BECN1, BSPRY,
C12orf43, C2CD2, CALML4, CASP6, CENPC, CFAP68, CHIC2, CHMP6, CNDP2, COPS8, CPSF6, CROCC, CRYZ, CSRP1, CUL9, CYLD, CYP2C9, CYP39A1, CYP4A11, DAG1, DEGS1, DGKZ, DMAC2L, DNAJC8, DNM1,
DSN1, EED, EGR4, EML3, FAM222B, FKBP4, FMO2, FOXI1, GPER1, GTF2E2, H2BC8, HFE, HS3ST1, ICAM3, IGHM, IL13RA1, IQGAP1, ISG20, ITCH, KCNJ12, KIF2C, KLHL21, LHCGR, LOC100508797, MACF1,
MAMLD1, MYDGF, NPEPL1, NRAS, OXCT1, PCM1, PLXDC1, PLXNA1, PODXL, PPIL2, PRSS23, PWP1, PYGL, RAB11B, RAB11FIP2, RFPL2, RNASEH2A, RNH1, RPL18, SESN1, SIKE1, SKIC2, SLC22A1, SLC30A10, SLC38A6,
SLC38A7, SLC3A2, SOD2, SOX11, SPINK2, SPPL2B, SQOR, SRGN, SSTR3, ST7, STAT5B, TCEA2, TFDP1, TGM1, VPS28, ZNF586
